Organism: Homo sapiens
Source: Harmonizome dataset CM4AI KOLF21J CRISPRi Gene Perturbation Atlas
Set type: gene perturbation
Association: gene-gene perturbation associations by differential expression of gene A following perturbation of gene B
Measurement: gene expression by RNA-seq

Increased expression (208):
ICAM4, RBM44, CCDC38, NECTIN4, PLG, SAPCD1, CCDC166, TMEM82, APOBEC3H, RIMBP2, SLC22A8, CARD6, GSTM5, MYOT, DOC2B, AJM1, FCMR, MYPN, ART4, VPREB3, ADCY4, ZPBP, UPK3A, TRAPPC2L, HLF,
SIX3, PLIN1, AFM, PCDHB8, LRRD1, FOXI2, CARD16, ZSCAN5B, MAGEB10, TEX13B, ARHGAP36, RNASE9, SLC10A6, FAM181A, MAGEA3, ACOT12, TAS2R19, ATOH8, TBATA, MISP, COPZ2, CPB1, TDRD6, FXYD3, ADGB,
FAM221B, TAL1, ADH1C, SNAI2, COL19A1, NFILZ, CBY2, CALHM5, CCN5, AMY1A, KRT80, SAG, CLDN2, H2BW2, SEPTIN12, SPMIP10, SPMIP9, OR2I1, LINC02268, C17orf113, H4C14, LHFPL7, CFAP276, CCDC42, LRRN4CL,
ERVFRD-1, IRF8, RAB44, OR5H2, ELAVL4, CD300E, OR2A25, HNF4A, VSX2, DAO, GPR132, PABPC1L2A, IL1R1, SAA2, TBX3, TLR5, IL6, ULBP1, SPATA31G1, TMEM52B, GML, TAS2R50, SLC7A9, GOLGA6B, SLC6A17,
SULT2A1, MAB21L3, CCDC27, URAD, UGT2B15, NANOGNB, DES, HS3ST6, MORC1, PCDHGB4, ACOX2, CT55, RGS11, CXCR6, MUC17, DNTT, TEKT1, NKX6-1, RIPK3, SPATA18, SERPINB5, KCNA5, MGP, CXorf49C, LRRN4,
LGALS12, CD27, PPP1R14D, THBD, IGF1, SAMD5, HK3, ZC3H12D, MAGED4B, CRHBP, DMRTB1, ZMYND10, SCGB1A1, MMP10, TEX36, CIB4, BIN2, PIK3R6, MLC1, ITPKA, CETP, IHH, PADI1, PASD1, ACSM5,
NLRP9, RP1, GPRC5A, ITGAL, MYOZ2, VBP1, TDRD10, PHLDA3, ACTR2, MPV17, HSDL2, KCTD18, SPAG17, GDI1, ZNF878, SEC22A, GRAPL, CDC42EP2, THUMPD1, SULT4A1, AOC3, TTI2, PEAK1, ZZEF1, ASAP2,
GGN, GPATCH11, LANCL3, SERTM1, ETF1, ZNF224, GJD3, RAB11FIP3, MED28, PLK2, FANCC, SEC61B, FCER1G, CHRNA10, ADAM2, THSD1, CBX4, AP3S1, DIO1, SLC22A14, ZNF703, S100A2, KCNG2, GOLGA6L4, NOMO3,
HACL1, ARK2C, REXO1, SYF2, XPO1, JUND, CSE1L, AK8

Decreased expression (83):
RNASEL, TOR4A, KANK4, IGFBP3, CFAP44, GLB1L, AIPL1, ITGBL1, C19orf73, TNFSF4, PAX7, WDR72, ATG9B, TMIGD3, AMDHD1, CAPS, SYTL4, STRIT1, DNAAF19, PROC, MATCAP2, RGCC, ADAT3, CASQ1, GBX2,
VASH1, EDN3, MYEOV, RNF11, CCS, ZNF81, CHEK2, DCAF8, RNF187, ZMIZ1, NRG4, METTL9, METRNL, IGSF3, PROM2, EXD1, IARS1, RDX, ADAMTS9, PSME3IP1, NOL11, KPNA3, SUMO4, ARHGEF38, NTHL1,
PRR3, CALHM2, MESP2, SPATA32, MYO16, CHRNB2, ZNF853, CCZ1B, IL1RAPL1, MASP1, PITPNM3, PTPN4, ANO8, KDM1A, KLHDC3, PCCA, SLC25A53, D2HGDH, UBXN1, IFT38, PSMC6, GANAB, NPDC1, ABCG1, ITSN1,
TTLL11, NUDT5, EXO5, TMEM200A, HMCN2, GYPC, LRCH4, ATAD3A

Gene set: IRF6
interferon regulatory factor 6. This gene encodes a member of the interferon regulatory transcription factor (IRF) family. Family members share a highly-conserved N-terminal helix-turn-helix DNA-binding domain and a less conserved C-terminal protein-binding domain. The encoded protein may be a transcriptional activator. Mutations in this gene can cause van der Woude syndrome and popliteal pterygium syndrome. Mutations in this gene are also associated with non-syndromic orofacial cleft type 6. Alternate splicing results in multiple transcript variants.[provided by RefSeq, May 2011] (NCBI Entrez Gene Database, 3664)
